Repetitive Krab Finger Zfp57 GSE123942 1
Mus musculus, Enrichr library RNAseq Automatic GEO Signatures Mouse

Study: GSE123942
Set type: genes differentially expressed between conditions of a GEO RNA-seq study

Up-regulated or higher (250):
2310003L06Rik, Aacs, AC152063.15, Acox3, Acss1, Actb, Adipor2, Afap1, Agrn, Ahnak, Ahnak2, AI464131, Ankrd13a, Aoah, Apoe, Aqp3, Arcn1, Arid5b, Ass1, Atp6v1a, Atxn7l3b, B3gnt5, B3gnt7, B4galnt4, Bach2,
Bcat1, Bcl3, Bhlhe40, Bid, Bmp2k, Btg1, C130074G19Rik, C2cd5, Ccnjl, Cd38, Cdk6, Cdx1, Celsr3, Chrna4, Cldn4, Cmtm7, Cpe, Csrnp3, Ctdsp1, Ctsa, Cttnbp2, Cxadr, D1Pas1, D630039A03Rik, Dact2,
Dcdc2a, Dgka, Dipk2a, Dusp1, Dusp11, Dusp6, Ebf1, Eef2k, Eeig1, Elovl5, Elovl7, Enc1, Eomes, Epb41l4a, Epm2aip1, Erbin, Esrrb, Etnk1, Etv1, Etv4, Exoc6b, Eya1, F2rl1, Fabp3, Fat1,
Fbxl14, Fhl1, Flrt3, Flvcr2, Fnip2, Foxp4, Frmd4a, Frmd4b, Fsd1l, Fst, Fstl1, Fut2, Fzd10, Fzd5, Fzd7, Gars1, GM10800, Gm21742, Gm21748, GM21860, Gm38393, Gm42927, Gm43664, Gm6673, Gm8113,
Gpc6, Gpx2, Grik3, Gsto1, Hectd1, Hexa, Hmgcr, Hspg2, Hyal1, Igf2bp3, Itgb5, Itpk1, Jak3, Jam3, Elk3, Kirrel2, Klf15, Klhl42, Lad1, Lama1, Lamc2, Lamp1, Laptm5, Lhfpl2, Lin28a,
Lonrf2, Lpp, Lratd2, Lrrc31, Lrrc34, Lrrc58, Manba, Mapk4, MARC2, Mb21d2, Mcc, Meis2, Mest, Mid1, Mid1-ps1, Mitf, Mlec, Mpzl2, Mras, Msi1, Msmo1, NAT6, Nckap1l, Nefl, Nefm,
Neo1, Nhsl3, Niban1, Nkx6-2, Nt5dc3, Nt5e, Nucks1, Nudt5, Nynrin, Paip1, Paqr8, Parvb, Pdgfa, Pdk1, Peg10, Peg3, Phldb2, Pik3r1, Plekhb2, Plxna2, Pmaip1, Prdx2, Pkd2, Prss8, Ptgr3,
Ptms, Ptprk, Qki, Rbms1, Rell1, Rerg, Rtel1, Rtl1, S100a13, Sc5d, Scd1, Scd2, Sema5a, Septin1, Serpinh1, Setbp1, Spp1, Sh2d4b, Sh3gl2, Shc1, Sipa1l2, Skap2, Slc16a9, Slc25a36, Slc30a10,
Slc30a2, Slc38a1, Slc7a5, Smad7, Smim10l1, Socs3, Sorl1, Sox11, Spint1, Spred1, Spry4, Sqle, Ssbp2, St14, Sulf2, Syne2, Tacc2, Tagln2, Tamm41, Tceal9, Tfcp2l1, Tfeb, Tia1, Tigd2, Tle3,
Tmem117, Tmem39a, Tmod3, Tmx4, Tnrc18, Tpp1, Trh, Trim23, Trim44, Trpm1, Tsc22d1, Tshz1, Twf1, Ubd, Vasp, Washc2, Wdfy3, Wsb2, Zbtb38, Zbtb7b, Zdbf2, Zfp36l1, Zfp532, Zfpm2, Zmat4

Down-regulated or lower (250):
1500009L16Rik, 4930447C04Rik, A2m, Aarsd1, Abcc2, Acot11, Acsf2, Actn3, Adrb3, Ankrd40, Arrb2, Atg14, AU018091, Aurkc, Baz1a, Baz2b, Bcas3, Becn1, Bltp2, Bnip3, Boll, Bptf, Brca1, Brip1, Btrc,
C1qbp, CAAA01093181.2, Calcoco2, Camk2b, Castor1, Ccdc117, Ccdc43, Cd276, Cdc6, Cdhr1, Cdk5rap1, Cdk5rap3, Cdr2l, Cdyl2, Cep57l1, Cep68, Clmn, Col9a2, Copz2, Cpne5, Crlf3, Cyct, Ddr2, Ddx43, Dgke,
Dhx40, Dhx8, Dmc1, Dmrtc1c2, Dnajb6, Dnajc7, Dnmt3a, Dock2, Dock6, Dpp4, Eftud2, Ei24, Eif2s2, Eif4a3, Enah, Epn2, Ezh1, Fam117a, Fam169b, Fat2, Fcgrt, Ftsj3, Fxr2, Gabarapl2, Gabrp,
Gemin5, Gjc1, Gldc, Gm11427, Gm2a, Gpat3, Gpatch8, Gpd1l, Gpx4, Hdac5, Hormad1, Hormad2, Hspa4, Igfbp2, Inppl1, Ints2, Jpt1, Kat7, Kcnk5, Kdm5b, Kpnb1, Ksr1, Kyat3, Lama3, Lamb1,
Ldha, Lgalsl, Lgi1, Lig3, Lpar1, Lrp2, Lrrc59, Map7d2, Mbtd1, Med1, Med12l, Med13, Med24, Meioc, Mep1b, Mink1, Mllt6, Mlxipl, Mpdz, Mreg, Mrps24, Mtap, Mybbp1a, Myef2, Myh10,
Mypn, Nbr1, Ncor1, Nefh, Neu3, Nmt1, Nol11, Nufip2, Nup85, Nup88, Nxf3, Oas1a, Oas1g, Obox6, Ooep, Osbpl3, P2ry14, P4ha1, Pcbp3, Pde4a, Pecam1, Pelp1, Pes1, Pfkl, Phka1,
Phlpp2, Pigyl, Plekhh2, Plekhm3, Plxdc1, Prdx6, Prpf8, Prpsap2, Prrt3, Psmb3, Psmb6, Psmc5, Psmd12, Psme3, Ptch2, Pttg1, Rab11fip4, Rab39a, Rabep1, Rad50, Rad51c, Rasa4, Rbm44, Rcor2, Rdm1,
Rimklb, Rims3, Rnf130, Rnf145, Rnf213, RP24-370L8.11, Rpa1, Rpl38, Rtn4, Rufy2, Scpep1, Selenoi, Senp3, Septin3, Septin8, Serinc3, Serpina3m, Spic, Six1, Skil, Slc1a1, Slc38a10, Slc39a11, Slc43a3, Slc4a5,
Smc1b, Smg6, Smtnl2, Snap47, Snf8, Snhg11, Spag9, Sptbn2, St6galnac2, Stat4, Stra8, Suz12, Synrg, Taok1, Tbkbp1, Tcfl5, Tefm, Tex14, Tex15, Tex19.1, Tex2, Tmem191, Tmem231, Trim25, Trim37,
Trp53, Trp53bp1, Ttll6, Tuba3a, Ube2o, Ube2z, Uchl1, Ugp2, Upp1, Usp22, Usp26, Usp32, Utp18, Utp6, Vps25, Wipf2, Xlr3a, Ywhae, Zfp264, Zfp39, Zfp57, Zfp652, Zfp997, Zfp998, Zscan5b
